GSE114192 HealthyvsDiabetes Hs WholeBlood
Homo sapiens, Enrichr library Diabetes Perturbations GEO 2022

Study: GSE114192
Set type: genes differentially expressed in disease samples or models against controls
Resource: https://appyters.maayanlab.cloud/#/Gene_Expression_T2D_Signatures

Down-regulated or lower (190):
HTRA3, RPL24, NDUFC2-KCTD14, CAMP, RPS27, NRG4, PPBP, DEFA4, SYNJ2BP-COX16, C1QTNF4, ALAS2, RILP, LGALS4, RPL35A, RPS27A, CTSG, ALDH1A1, RPL34, MAP2, RPL41, SLC6A19, RPS26, NUF2, TBC1D3K, AZU1,
ETV7, GRIN2D, CD52, AHSP, CLEC11A, HLA-DRB5, DEFA1B, FKBP1B, GMPR, ZNF385D, CSDC2, KRT79, UBE2T, CHIT1, RPS21, PGBD3, LAMC1, SPTA1, MRPL36, SPIN2A, KRT1, NDUFS4, HBQ1, AGRP, SLC25A48,
RAP1GAP, SELENBP1, FNDC8, COXFA4, CXCL10, TBC1D3L, PRTN3, PRR16, DEFA3, PCOLCE2, CBR3, TNFRSF6B, ZNF32, CDH15, NDUFS5, CTAGE15, COL9A3, IL6, LRRC24, DEFA1, RNASE2, CELF5, CRISP3, TCL1B, GREM2,
RPL35, EDA2R, GPRC5C, LTF, RIDA, DNPH1, ETV2, LCN8, PPP4R4, RNASE3, LEFTY1, EAF2, KIAA0408, GNG11, FOLR2, PGLYRP2, SCN4A, ACAN, MAGED4B, PSMA2, GLDN, OLR1, XCL1, TBR1, RPS20,
LAIR2, CCDC167, EXOC3L1, ELANE, IL31RA, CFHR1, OR7A5, FCER2, COPS9, C7, ROMO1, PRRG1, LCN2, SMO, GYPA, CEACAM6, RPL26L1, IGF2, PDXP, COMMD6, TMEM108, PLEK2, TMEM238, GPC4, OLFM4,
VIL1, BEGAIN, KIR2DS4, MMP8, RPL21, BPI, RPL27, RPS12, RPL36A, CHST1, SMKR1, TMPRSS9, CEACAM8, RPS29, UBXN6, HBD, AMIGO3, SMIM24, NUDT12, HINT1, ADAM11, CA1, VAMP5, TCEAL2, POU2F3,
ANGPTL4, NEFL, DRD4, SGIP1, SLC28A3, GPD1, RIMBP3B, POLR2K, VWCE, LIPM, HGD, OR2W3, BOLA2B, FAM177B, GDPD4, SAMD14, CNFN, RPS18, RPS13, HSFX2, GRIK2, GSTM1, GYPB, MRPL1, PVALB,
ABCB5, DYRK3, TMEM256, DPM2, GYPC, RPS15A, NPFF, RPL39, SLC38A11, GZMK, RETN, ATP13A4, RPS10, RPS17, PYURF
